Organism: Mus musculus
Source: Enrichr library RNAseq Automatic GEO Signatures Mouse
Set type: genes differentially expressed between conditions of a GEO RNA-seq study

Up-regulated or higher (249):
Fabp4, Chmp1b2, Nr4a3, Atg9b, Dnajc19, Cyp1b1, Ankrd33b, Bcl7c, Egr1, Rpl23a, Ehd4, Pepd, Gimap4, Fastkd1, Rab5a, Zfp277, Pcdh17, Plvap, Tgfbrap1, Nfkbid, Slc1a5, Cyp2j6, Bcar1, Efnb2, Dhodh,
Irx3, Atg4d, Ehd3, Hecw2, Wipf3, Selp, Cebpd, Cmas, Pcdh7, Lrg1, Septin9, Map3k5, Nrxn1, Arl15, Rcan1, Rcn1, Tctn1, Mafb, Eef1a1, Pold1, Oaf, Pcnt, Mccc1, Adamts5, Adamts1, Chst15, Fgl2,
Rps27rt, Tsc1, Dgkz, Tpt1, Armc5, Dohh, Nrp1, Cfh, Ier5l, Mylip, Aebp1, Plagl1, S100a13, Rasgrf2, Irak4, Synpo, Rnf122, Ccl21f, Ypel2, Gcnt1, Cxcl10, Rasa3, Gsto1, Cfap410, Egr2,
Pde12, Ncaph2, St3gal2, Snai1, Poc1b, Bap1, Polr1a, Cygb, Brd2, Ppp2r1b, Ephx1, C130074G19Rik, Fbln2, Cd14, Kcnj8, Gaa, Mbtps1, Adnp, Lama4, Chchd1, Spns2, Tspan7, Psd, Ier3, Fbxl12,
Sulf1, Hsp90aa1, P2ry2, Ndufs2, Fmnl3, Clock, Vmn1r-ps128, Prkd1, Lrrc17, Cd109, Jun, Cadps2, Art3, Bicra, Errfi1, Sting1, Hspa5, Sipa1l1, Ttr, Mlycd, Sav1, Klf10, Trim12a, Pdk1, Nfil3,
B4galt1, Lbp, Pdlim1, Fosl2, Cdc5l, Fam174b, Gucy1b1, Pnkp, Igfbp4, Mospd3, Pbld2, Kif13a, Tamalin, Cdr2l, Git1, Zfp503, Abhd16a, Mall, Ttc39b, Igf2, Xpo6, Trafd1, Acvr1b, Kcnb1, Tcp1,
Tlcd2, Acvr1, Use1, Rpia, Ptgs1, Gm4767, Rae1, Cdc42ep3, Itga9, Acp6, H2-K1, Prkab1, Slc12a7, Aprt, Ggcx, Cnpy3, Lyve1, Socs3, Camta2, Mgp, Dcaf5, Elovl5, Lmod1, Tusc2, Ankrd9,
Hnrnph1, Wee1, Kif24, Nisch, Atg4a, Stk10, Spata13, Bcr, Sfswap, Itgb4, Gm4540, Timm22, Gm13889, Kalrn, Nmt2, Pde9a, Clspn, Mmrn2, Akap5, Lysmd2, Traf3, Tmem254, Vps52, Trib1, Id4,
Traf1, Abi3, Exoc3l2, Anxa1, Rpl27, Cped1, Bcor, Igfbp5, Sertad1, Rgs2, Rmnd5b, Gpm6a, Rgl1, Fkrp, Nkd2, Wbp11, mt-Nd3, Map4k5, Lamb1, mt-Co3, Cd300lg, Map3k3, Mcm7, Gm6793, Cdkn2aip,
Ier5, Bace2, Hic2, Bgn, Ifrd1, Taf4b, Adgrg3, Sigirr, Nt5dc2, Ticrr, Ednrb, Hrct1, Zfp511, Ecscr, Bmp2, Ddx42, Zfp423, Tmem255a, Adamts4, Zfp652, Gpihbp1, Gucy1a1

Down-regulated or lower (250):
Pdrg1 Mkrn1 Rps26-ps1 Ndufaf5 Sh2d3c Slc7a1 Rpl10-ps3 Dnah3 Tns1 Nudt13 Ppp1r13l Tmem161b Eps8l2 Tspan13 Vwa1 Hsd3b2 Wfdc1 Usp49 Ulk4 Utp6 Gpcpd1 Dnal4 Yae1d1 Cdk2ap1rt Rcan2
Rtca Slc25a19 Ly6c1 Tsc22d1 Mtmr6 Lrrc49 Abcg2 Pttg1ip Ackr3 Sox17 Srrt Zdhhc4 Adtrp Hbb-bs Egfl7 Gpd2 Lrp8 Prom1 Grap Ndufa3 Nfu1 Kank3 Mtpn Rbm8a Slco1a4
Wdr59 Picalm Hspb1 Qrsl1 Ap1g2 Rgs12 Slc1a1 Rpl23a-ps3 Mfsd2a Abcb1a Fbxo28 Igf1r Ctsf Rbm8a2 Fcgrt Gm27029 Slc25a33 Nhlrc2 Slc31a1 Gja8 Atox1 Sri Slc35d2 Cdkn2b Ctnnbip1
BC055324 Limd2 Klf13 Mindy1 Plpp6 Epas1 Bmpr2 Rpp25l Mmaa Sema3c Slc2a1 Ca4 Samd9l Klhl2 Slc52a3 Slc30a1 Ttc33 Pnisr Jcad Oxnad1 Herc4 Gm45015 Gm42718 Zic2 Pias3
Adgrf5 Sgms1 Taf1 Dedd Ndufa2 Slc38a3 Atg101 Alas2 Gm10912 Hspa12b Glul Ablim1 Atp10a Afap1l1 Pcmtd1 Slc46a3 Sypl1 Spock2 Ankrd49 Dixdc1 Pakap Rpl3-ps1 Tiam1 Gm4204 Inf2
Slc35f2 Aph1a GM20388 Tmeff1 Lig4 Tom1l2 Fbxl2 Adgre5 Srebf2 Tpd52 Mien1 Caml Aqp11 Aldh2 Srek1ip1 Aldh5a1 Wdr3 Plekhn1 Slc39a10 Mtus1 Paqr5 Rps8-ps1 Ints5 Rnf123 B3gnt3
Tecrl Asb3 Itih5 Lmntd1 Akap9 St3gal6 Cilk1 Scamp1 Lef1 Pllp Mprip Isyna1 Mrpl36 Ccdc152 Gltp B4galt4 Cxcl12 Nkd1 Traf7 Ldhd Abcc4 Gm28437 Adar Fam98c Foxq1
GM20721 Polr2i Cnppd1 Dstn Mical1 Slc16a1 Spaar Hba-a2 Bnip2 Itm2a Timm44 Tbc1d14 Uqcrh Zfp608 Cacna1a Cers5 Oxsr1 Ddx17 Stx3 Nme3 Smox Slc22a8 Fam13a Mtap Flt1
Rab11fip1 Macf1 Specc1l Gm10263 Arl2bp Mkks Mrpl39 Arpp19 Slc3a2 Zbtb20 Pcnx1 Tsc22d3 Rtl8a Ankrd13a Wdr70 Tbx3 Fnbp1l Sema6b Mrtfb Selenop Ccdc141 Ly6a Igsf5 Pnpla2 Plpp5
Dclre1b Ptprg Klf2 Gstm7 Ddit4l Pknox2 Slc9a2 Zic3 Layn Tcf4 Ctsa Slco1c1 Eogt Mal Pik3r6 Adgrl4 Ovol1 Ncstn Mpzl1 Slc16a6 Sorbs2 Strip1 Pla2g12a Dnm1l Pomp

Gene list: Dura Mater Ecs 8-Week-Old GSE138561 1
Study: GSE138561
